# CRCGN013_HEPG2_24H:E17

Organism: Homo sapiens
Source: Harmonizome dataset Carcinogenome Chemical Perturbation Carcinogenicity Signatures
Set type: small molecule perturbation
Association: gene-small molecule perturbation associations by differential expression of gene following small molecule perturbation
Measurement: gene expression by L1000 assay

methyl (z)-2-(dimethylamino)-n-((methylcarbamoyl)oxy)-2-oxoethanimidothioate 1.25 um perturbation at 24 h in HEPG2 (Carcinogenome)

Increased expression (43):
NUDT9 P4HTM MLLT11 CCNF CCDC85B ST3GAL5 EPHA3 RPP38 AMDHD2 MEF2C DYRK3 CIAO3 PPARG PEX11A CCL2 E2F2 MYLK CCDC92 NFIL3 CLPX GSTZ1 PLS1 MMRN1 CYCS LCN2
RERGL ANKRD1 CHMP6 PFKL NUDT18 FZD7 CCDC186 TAF5L TBXA2R TNNT3 RAPGEF1 DUSP28 ADAT1 TPM3 CHMP1A HLA-DMA CSRP3 RBMXL2

Decreased expression (26):
DNAJA3, CCNB2, PKIG, LDHD, DHRS7, ANKRD10, DSG2, OXA1L, ZNF586, ZMIZ1, RFC2, GALE, HMG20B, PPP2R3C, CHMP4B, FGFR4, PPP2R5E, CNDP2, HSD17B11, CDKN1B, ANKRD27, PCNA, RGS20, VDAC1, CDC37,
ETFB
